Gene list: ANO1 knockdown 96h MCF7
Species: Homo sapiens
Database: Enrichr library L1000 Kinase and GPCR Perturbations
Set type: genes differentially expressed after knockdown, knockout, mutation or overexpression of the named gene
Resource: https://clue.io/

Up-regulated or higher (300):
FGFR4, ANKRD55, RNF139, TAF1, GNAQ, GGA3, FIS1, ADRB3, CDC14A, SHOX, PDE7B, RPL35, RALYL, NOL9, BMP3, CYLC2, CHRNB4, CNOT4, TEP1, ISCA1, SSX5, KANK1, VPS53, LOC100505870, NOX3,
NAA38, PLPPR1, OR3A3, CTRB2, CASP3, LOC441601, MRPS22, LSAMP, SUMO3, SKAP2, KIAA0509, ITM2C, FLCN, CRHR1, PPIL2, KCND3, LRPPRC, ATRX, CHERP, AURKC, SPATA20, H2BC13, OR2F2, DKFZP434C153, ESR2,
GRP, SIX1, LOC100288594, PDCD11, GAPVD1, GLP2R, ATXN8OS, PSG2, FASN, ZMAT5, CRYBB3, MAGI1, KRT4, SLC25A3, FLJ11292, AKAP10, HOXC8, ZCWPW1, SSX3, ALLC, FAM120C, CARD8, MTRF1L, HEXA-AS1, PDCL,
MYL12A, EIF3H, FOXD2, ARHGEF1, STIMATE, TAS2R14, CCZ1B, NDRG2, RPL3, PDZK1IP1, TRMT9B, MAPK8, CARS1, TESK2, UTP3, SUMO4, POLR2A, KSR1, NEU3, GALNS, ZNF287, GRK4, FCAR, PIK3R4, CFLAR,
WDR33, POLR3E, DNM2, KRT9, RSRC2, PSME3IP1, ZIC4, ADAM3A, TFB1M, XCR1, DACH1, SAYSD1, ELP6, TNFSF15, RPLP0, KRT19P2, SV2B, MUC6, PPIP5K1, TIPARP, VAX2, MBL1P, SSR1, KLHL35, IFNA6,
PRKCQ, YWHAZ, IRS4, HTR2C, KMT2D, EIF3M, BHLHE41, ZNF484, CAPZA2, ZFAND6, RNASEL, COMT, HSPA5, IFT54, MDFI, CCR3, GAK, CASP4, BEGAIN, SOX15, LOC100499177, ZNF10, ERP44, C5AR2, RPS23,
IRF5, ANAPC2, CYP11A1, RBMS2, TSPO2, PABPC1, TBC1D2B, MMP26, PLEKHG6, MAP1LC3B, DCHS1, PTPRD, LOC100130331, DDX24, AOC2, ZNF408, NDUFA5, TSGA10, OR2J2, SNAI1, GPR22, NPR3, EPHB1, NR6A1, RARB,
INPP1, HSD3B2, CEP41, STRA6, GCNT4, ATXN3, CHMP5, ABCC8, COL19A1, CNN1, PIGR, NPY2R, DGLUCY, RDH8, POU3F3, ATP5PF, CETN3, VAMP4, MTCL2, RECQL5, OR7C2, GOLGA6A, E2F2, DPF1, ENTPD7,
TRMT2B, AMHR2, RPL29, TAS2R3, PRRG4, PHEX, SLC2A4, APOBEC3C, RAB5IF, QKI, NRIP2, RPF1, MAB21L1, ESRRA, MGAT3, ADPRH, CPLANE2, GRIK5, BAALC, TRMO, FOXH1, DET1, PLAGL1, PUM1, WWOX,
RYR2, OR3A1, IL25, HS6ST1, CYRIB, EZR, ZNF318, DPM1, BNIP3L, PRPS1L1, DNTTIP2, OR2C1, DCTN6, SIRT7, RIN3, HES2, SPP1, RPL5, KAT6B, DNAAF1, RC3H2, RPGR, ABCD1, PHC3, LSP1,
CNTLN, GBX1, PSMC6, SLCO1C1, MARS1, RAX, DOCK10, ARL4D, BAZ2A, KIR3DL1, CXCL2, TMEM14B, SMCP, LOC729164, DESI1, MVK, TDG, ZNF207, ATP2B3, ZFP36, GPR171, CT55, ZNF518A, KLHL29, TTC22,
SACK1E, PPP2R3C, NIPBL, SLC6A4, OPLAH, ICOS, GABARAPL3, HR44, TNFAIP1, MRPL41, ZNF226, FEZ2, SAR1A, PDHA2, SRSF5, FGF16, LAMTOR3, MICU1, NBN, QSER1, CCNP, NACA4P, PDCD6, MAMLD1, GCA

Down-regulated or lower (300):
CDKL5, UTP25, GNPAT, ITGB5, CLCN1, ASF1B, PSMD4, AKR1D1, LILRA5, ERAL1, OXCT2, CLSTN1, CSK, LSM5, ICAM1, CAMKV, HTN1, POPDC2, VAPB, ELK3, ATG2B, SCAPER, ENTPD2, HAX1, PCSK1,
ATP5ME, MAF, TSR3, CEMP1, HACD1, RER1, EPM2A, LUZP1, KDM4D, HNRNPUL2, ACTN1, RING1, ADCY8, CADM4, TNFRSF4, MASP1, PCDHA9, MBOAT7, PCDHA10, GABPB1-IT1, THEMIS2, PCDHGB6, TOP3B, ADAM23, ZNF132,
RAD51D, FAH, PLN, ERCC6L, GLS2, ABCG5, LRP8, MCM4, ANKS1B, PGAP1, GHSR, GIPR, SCAND2P, POMC, CUTC, UNC119B, PNPLA3, ATP8B2, AXIN1, C8B, RFC5, ADAMTSL2, KIF21B, SLC6A1, ZMYM6,
KRT12, LGI2, KLHL21, PRR7, ATP11A, PKN2, NFE2L1, C11orf68, DENND4B, ARAP3, GTF2E1, CMTR1, ZFP36L1, BSCL2, SMPD1, DHX38, E2F1, PRMT5, LECT2, MUC3B, TMX4, SLC9A3, SLC25A11, GPR161, ANTXR1,
MPP1, PRMT2IP, KRT83, SLC22A4, CCDC51, TACR2, ZWINT, APEH, SENP6, SCN2B, WDR46, MAT2A, GLI3, TMPO, LIMK1, UNC13B, LOC100507619, PARD6A, TSPAN5, TSPAN9, CDCA8, EFCAB6, ITIH1, STAMBPL1, ZNF688,
BUB1, SLC10A3, ZMYM4, GTSE1, TLR8, KLHL25, LEMD3, CNGB1, ADAM19, PPM1F, RIC8A, SPINT3, ATP6V0B, CTNNAL1, CNMD, SLC68A1, LSG1, F11, SLC37A4, CDT1, ARHGEF40, ZNF358, TEDC2, ABHD8, PDLIM7,
GSTT4, SERPING1, RELA, F13B, TLX2, FCGR1A, FANCA, TRBV10-2, KRT35, PFN1, EXTL3, AAMP, PLK3, KRT8P12, PPP1R3D, SAP30, SMAD4, KDM5B, SLC1A2, TNR, MRPS16, RNF2, DHX34, CCL16, CCNJL,
EI24, CDH18, COA7, TG, IGKV1D-8, TTC4, NACA2, ZNF770, AOAH, RBBP9, GRM2, CCDC87, GP6, URB2, AKR1A1, CHD1, PCNX2, HSF2BP, H1-1, CC2D1A, CBR4, GPR143, DUT, AASS, FH,
CEP97, PUS7, INPP5B, TACO1, ZNF221, IGF2BP3, SBNO2, PDAP1, SCPEP1, FAM215A, RDH16, DLEU1, LARP4, ARHGAP24, CER1, COL18A1, ADAM20, PBXIP1, RALB, KIF22, CCN1, PIP4K2B, NSG1, NMRK2, PORCN,
FAM114A2, STMN3, HDGFL3, FYN, NUDT15, APC, ATMIN, DPEP2, CADPS2, MYL12B, PTPN22, EIF4E, GATA2, UROD, EDEM3, PROC, SCLY, PLCB2, TRMT112, CDIP1, PIGV, SPTB, C8A, ZBTB11, LPAR4,
KLK15, TGIF1, FETUB, WT1-AS, ZNF444, KIF5C, ABCB6, ABI2, LOC100130741, LCP1, FRZB, TIMELESS, RWDD3, KMT2A, LOC100129250, LILRB3, NIN, PHLDB1, FSHB, IL17RC, OR1E1, GAN, CLDN9, CCDC134, MTHFD1,
PKN1, DOCK2, TAT, KDELR3, ZNF764, OAS3, LRRC75B, FGF6, AGPAT5, EMSY, GP2, PHKA2, HMCES, ADAMTS7, N4BP2L1, CMPK1, POLR3K, VHL, EIF2AK2, MRPL20, HMGCS1, NPEPPS, KRTAP2-4, CYP2D6, NR2F6
